Organism: Homo sapiens
Source: Harmonizome dataset LINCS L1000 CMAP Signatures of Differentially Expressed Genes for Small Molecules
Set type: small molecule perturbation
Association: gene-small molecule associations by differential expression of gene following small molecule perturbation
Measurement: gene expression by L1000 assay

Increased expression (60):
MGP IGFBP4 CDK5R1 IGHMBP2 TNFAIP3 ALDH18A1 NGRN COL18A1 AKR1C3 TTR IGKV3-20 NR2F2 SERPINE2 SAT1 S100A2 MICAL2 IGLV1-40 IGKC CRYL1 ACSL1 AREG IGLV2-23 LAPTM4B APOD PDGFA
KLHL21 PIK3R1 ITM2A AGT ABCC6 IGL CYFIP1 PDE8A IDH2 F12 LEF1 1060P11.3 RBM6 MAPKAPK5 CXCL8 RRAGD ELN COL1A1 IGKV1-5 TUBB6 IGLJ3 SPAG4 PSMD10 LAMC2 AP3S2
CDK4 IGLV3-19 TCFL5 SYNE3 RPS4Y1 RPS11 FAM171A1 IGHM C1S UBL3

Decreased expression (96):
ALOX5AP TFPI2 CFI P3H2 PLEKHM1 PEG10 ANXA3 EHF KRT7 CCNG2 H2BC5 BCL3 CTNND1 TRIM2 CEACAM7 ANK3 FCHO1 ARNT2 BEX1 STON1 CLIC5 NPY1R GUSBP3 GJA1 BCL6
S100P ELF3 NEBL CXCL11 ARHGEF2 DCN CDK14 PLXNB2 PDZD2 ATP1A2 PIK3CA ATP2A3 PRUNE2 MEST CYP4B1 TNNT1 EGFL6 COLEC12 TACSTD2 PRKAR2B DAB2 USP34 KCNJ2 GRB7 CPM
MXRA5 LIMCH1 ACP3 OPN3 H2AC6 JCHAIN VDAC1 PPP1R9A NEFH ALOX5 WNT5A TM4SF1 FXYD3 PLA2G4A PTPRK BTG2 ADGRL2 CHMP4A XIST PLEKHA5 FLRT3 MMP7 UBE2J1 SCGB1D2 NEDD9
PBX1 ABCC3 FZD5 NPR3 IGFBP5 DDX3X ID1 FOLR1 RTN2 CD24 DENND1B PTGS1 PDLIM5 PCP4 COL1A2 TPD52L1 MEIS2 PRKCI DLK1 MME SCGB2A1

Gene set: BRD-K11671649_5-amino-1-ethyl-3-(naphthalen-1-ylmethyl)-1H-pyrazole-4-carbonitrile CAL-NCGC-061_A375_6.0_h_10.0_um
